Organism: Homo sapiens
Source: Enrichr library LINCS L1000 Chem Pert
Set type: genes differentially expressed after treatment with a drug or compound
Resource: https://clue.io/

Up-regulated or higher (105):
ABCA4, ABCD3, ADH5, AFP, AK2, ALMS1, ARHGAP33, ARHGAP35, ATP2B2, ATP2B3, ATP5F1C, BCLAF1, BIRC2, BTBD2, BZW1, C5, CACNG4, CACNG5, CALCRL, CBLB, CBLL1, CCL25, CD40, CD44, CDC40,
CDK10, CEP76, CHN1, CIZ1, CLDN7, CLTA, COL1A1, COLGALT2, COPZ2, CPA2, CR2, DDX28, DDX31, DICER1, DNAH3, DR1, ECEL1, EDA, EN1, FBXL12, GALK1, GPR107, GTF2H3, GUF1, HADH,
HEMK1, HIGD2A, HMBS, HNF4G, HOMER2, HSP90B1, HUS1, ICA1, IGHM, IL17RC, INF2, ING1, ITGA2B, ITGA4, ITGA8, ITPR1, JPT2, KIRREL1, KLHL11, LAP3, MAP2K2, MARS1, MEIS3P1, MELK, MT1G,
MTMR7, NBR1, NCR3, NKAPD1, NOS3, NOTCH1, NR0B1, NR0B2, OLFML2B, PAX4, PDIA5, PLCE1, PRKAG2, PTK2B, PTMA, RASGRP2, REG1CP, SMYD3, STAMBP, STIMATE, SYNRG, TAF4, TANK, TBC1D1, TGFB2,
TLCD3A, TNK2, TRIM13, UBE2C, UTP14A

Down-regulated or lower (84):
- ADCY2 (adenylate cyclase 2)
- DEPDC5 (DEP domain containing 5, GATOR1 subcomplex subunit)
- ARPP19 (cAMP regulated phosphoprotein 19)
- ARHGAP33 (Rho GTPase activating protein 33)
- DCAF8 (DDB1 and CUL4 associated factor 8)
- EIF5A (eukaryotic translation initiation factor 5A)
- PTPN21 (protein tyrosine phosphatase non-receptor type 21)
- DPH2 (diphthamide biosynthesis 2)
- C6orf62 (chromosome 6 open reading frame 62)
- GTF2E2 (general transcription factor IIE subunit 2)
- GDI2 (GDP dissociation inhibitor 2)
- PLEKHH3 (pleckstrin homology, MyTH4 and FERM domain containing H3)
- NUS1P3 (NUS1 pseudogene 3)
- USP14 (ubiquitin specific peptidase 14)
- ARL4D (ARF like GTPase 4D)
- XBP1 (X-box binding protein 1)
- EED (embryonic ectoderm development)
- GATA3 (GATA binding protein 3)
- CLN5 (CLN5 lysosomal BMP synthase)
- FH (fumarate hydratase)
- GUSBP11 (GUSB pseudogene 11)
- ATF4 (activating transcription factor 4)
- ATP8B4 (ATPase phospholipid transporting 8B4 (putative))
- TMCO1 (transmembrane and coiled-coil domains 1)
- CD24 (CD24 molecule)
- KCNK7 (potassium two pore domain channel subfamily K member 7)
- CTSE (cathepsin E)
- RUVBL1 (RuvB like AAA ATPase 1)
- FGA (fibrinogen alpha chain)
- ACAT1 (acetyl-CoA acetyltransferase 1)
- CUL4B (cullin 4B)
- CACNB1 (calcium voltage-gated channel auxiliary subunit beta 1)
- CLEC7A (C-type lectin domain containing 7A)
- BRD4 (bromodomain containing 4)
- CD8B (CD8 subunit beta)
- AOAH (acyloxyacyl hydrolase)
- HBB (hemoglobin subunit beta)
- ENTPD4 (ectonucleoside triphosphate diphosphohydrolase 4)
- AGGF1 (angiogenic factor with G-patch and FHA domains 1)
- CCT8L2 (chaperonin containing TCP1 subunit 8 like 2)
- FAM234B (family with sequence similarity 234 member B)
- RNPS1 (RNA binding protein with serine rich domain 1)
- GPRASP3 (G protein-coupled receptor associated sorting protein family member 3)
- PRCP (prolylcarboxypeptidase)
- ASPN (asporin)
- ACSL1 (acyl-CoA synthetase long chain family member 1)
- CPS1 (carbamoyl-phosphate synthase 1)
- IPO13 (importin 13)
- COQ8A (coenzyme Q8A)
- CEP135 (centrosomal protein 135)
- TOR1A (torsin family 1 member A)
- SEMA3B (semaphorin 3B)
- CPNE6 (copine 6)
- TMEM97 (transmembrane protein 97)
- C11orf71 (chromosome 11 open reading frame 71)
- FEV (FEV transcription factor, ETS family member)
- CHD3 (chromodomain helicase DNA binding protein 3)
- ECPAS (Ecm29 proteasome adaptor and scaffold)
- PIK3R4 (phosphoinositide-3-kinase regulatory subunit 4)
- CCN2 (cellular communication network factor 2)
- ABCG1 (ATP binding cassette subfamily G member 1)
- BCAT1 (branched chain amino acid transaminase 1)
- CARD8 (caspase recruitment domain family member 8)
- TP53BP1 (tumor protein p53 binding protein 1)
- ALOX5AP (arachidonate 5-lipoxygenase activating protein)
- PLCB3 (phospholipase C beta 3)
- RECK (reversion inducing cysteine rich protein with kazal motifs)
- ELK4 (ETS transcription factor ELK4)
- ADCK2 (aarF domain containing kinase 2)
- KIAA0319L (KIAA0319 like)
- CDKN1C (cyclin dependent kinase inhibitor 1C)
- TMEM109 (transmembrane protein 109)
- CHRNE (cholinergic receptor nicotinic epsilon subunit)
- HCN2 (hyperpolarization activated cyclic nucleotide gated potassium and sodium channel 2)
- BRAP (BRCA1 associated protein)
- GFPT1 (glutamine--fructose-6-phosphate transaminase 1)
- RXYLT1 (ribitol xylosyltransferase 1)
- PTPRA (protein tyrosine phosphatase receptor type A)
- MRPL15 (mitochondrial ribosomal protein L15)
- ARHGAP32 (Rho GTPase activating protein 32)
- FERMT2 (FERM domain containing kindlin 2)
- CACNA1I (calcium voltage-gated channel subunit alpha1 I)
- CALM1 (calmodulin 1)
- MTCL1 (microtubule crosslinking factor 1)

Gene list: CPC010 A549 6H-BRD-A18411371-10.0
